Gene set: BE-45-UU35_1uM
Species: Homo sapiens
Database: Harmonizome dataset NIBR DRUG-seq U2OS MoA Box Gene Expression Profiles
Description: Dose=1uM, N-(2-aminoethyl)isoquinoline-5-sulfonamide, Inhibitors of Signal Transduction Pathways;cAMP-Dependent Protein Kinase (PKA) Inhibitors targeting PRKACA (Novartis, 3544)
Link: https://pubchem.ncbi.nlm.nih.gov/compound/3544
Set type: drug perturbation
Association: gene-drug perturbation associations by differential expression of gene following drug perturbation
Measurement: gene expression by RNA-seq

Increased expression (6):
- MYL6 (myosin light chain 6)
- RPL35 (ribosomal protein L35)
- CCT7 (chaperonin containing TCP1 subunit 7)
- NDUFB10 (NADH:ubiquinone oxidoreductase subunit B10)
- SNRPB (small nuclear ribonucleoprotein polypeptides B and B1)
- CENPM (centromere protein M)

Decreased expression (1):
- TMEM250 (transmembrane protein 250)
